Set: CPC003 HA1E 6H-cefixime-10.0
Species: Homo sapiens
Database: Enrichr library LINCS L1000 Chem Pert
Set type: genes differentially expressed after treatment with a drug or compound
Resource: https://clue.io/

Up-regulated or higher (122):
ABAT, ABCA1, ACSF2, ACTL6B, ADRA1A, APAF1, ATP2B2, ATP8B2, BMP7, BNIP3, CACNA1I, CD4, CEP76, CFTR, CHRNA2, CLCNKB, CNPPD1, COX7A2, CPD, CRB1, DDX60, DOCK9, DSP, DUSP7, ENDOU,
ESR1, ETF1, FAM13B, FBXO11, FERMT2, GPR85, GPRASP3, HFE, HHLA1, HTR3A, IFT122, IFT81, IL16, INO80B, ITCH, JAK3, KIF1B, KIR2DS5, KPNA6, L1CAM, LAMB4, LAX1, LEF1, LHCGR, LINC00472,
LMO4, LRTM1, MACF1, MLN, MPP3, MYO1F, NFIB, NFKBIA, NOP14-AS1, NPDC1, NPEPL1, NR4A2, OGT, OPRM1, OSBPL7, P2RX1, PIK3R3, PKLR, PLCE1, PLSCR2, PLSCR4, PLXDC1, PLXNA1, PLXNB1, PODNL1,
PODXL, POLR2J, POLR3F, POP5, PPP1CA, PPP1R14B, PRPF18, PSEN1, PSG3, PTMA, RBM8A, REEP4, RFPL2, RFX1, RHOV, RIMS2, RNASEH2A, RPA1, RPL18, RPL31, RREB1, RRP1B, SIGLEC8, SLC22A1, SLC26A1,
SLC29A1, SLC30A10, SLC38A6, SLC38A7, SLC3A2, SNAPC3, SOD2, SPICE1, SPINK2, SPPL2B, SQLE, SRC, SRGN, SRPK3, SSTR3, SYNE2, TGM2, TMPRSS3, TMT1A, TPI1, WNT7A, XPNPEP1

Down-regulated or lower (111):
- ABRAXAS2 (abraxas 2, BRISC complex subunit)
- ACRV1 (acrosomal vesicle protein 1)
- ACSBG1 (acyl-CoA synthetase bubblegum family member 1)
- ADAMTS9 (ADAM metallopeptidase with thrombospondin type 1 motif 9)
- ADCY2 (adenylate cyclase 2)
- ADCY7 (adenylate cyclase 7)
- ADSS2 (adenylosuccinate synthase 2)
- AMOT (angiomotin)
- AP3S2 (adaptor related protein complex 3 subunit sigma 2)
- APRT (adenine phosphoribosyltransferase)
- ARHGAP15 (Rho GTPase activating protein 15)
- ARHGEF18 (Rho/Rac guanine nucleotide exchange factor 18)
- ATXN2L (ataxin 2 like)
- B4GALT7 (beta-1,4-galactosyltransferase 7)
- B9D2 (B9 domain containing 2)
- BABAM2 (BRISC and BRCA1 A complex member 2)
- BEND5 (BEN domain containing 5)
- BEX4 (brain expressed X-linked 4)
- BRD4 (bromodomain containing 4)
- C1orf35 (chromosome 1 open reading frame 35)
- CAST (calpastatin)
- CCL5 (C-C motif chemokine ligand 5)
- CD7 (CD7 molecule)
- CDK19 (cyclin dependent kinase 19)
- CELSR3 (cadherin EGF LAG seven-pass G-type receptor 3)
- CETN3 (centrin 3)
- CHRNG (cholinergic receptor nicotinic gamma subunit)
- CIB2 (calcium and integrin binding family member 2)
- CLDN14 (claudin 14)
- CLDN15 (claudin 15)
- CNPY2 (canopy FGF signaling regulator 2)
- COL8A1 (collagen type VIII alpha 1 chain)
- COPS8 (COP9 signalosome subunit 8)
- CPN1 (carboxypeptidase N subunit 1)
- CPN2 (carboxypeptidase N subunit 2)
- CPS1 (carbamoyl-phosphate synthase 1)
- CPS1-IT1 (CPS1 intronic transcript 1)
- CREBBP (CREB binding lysine acetyltransferase)
- CRHR1 (corticotropin releasing hormone receptor 1)
- CSN1S1 (casein alpha s1)
- CSNK2A1 (casein kinase 2 alpha 1)
- CSTF1 (cleavage stimulation factor subunit 1)
- CTSD (cathepsin D)
- CXCR1 (C-X-C motif chemokine receptor 1)
- CXCR3 (C-X-C motif chemokine receptor 3)
- DHRS2 (dehydrogenase/reductase 2)
- DKFZP434A062 (uncharacterized LOC26102)
- DMWD (DM1 locus, WD repeat containing)
- DNAJC2 (DnaJ heat shock protein family (Hsp40) member C2)
- DNAL4 (dynein axonemal light chain 4)
- DOCK2 (dedicator of cytokinesis 2)
- DOCK4 (dedicator of cytokinesis 4)
- DOCK6 (dedicator of cytokinesis 6)
- DPM3 (dolichyl-phosphate mannosyltransferase subunit 3, regulatory)
- DPT (dermatopontin)
- DSCR4 (Down syndrome critical region 4)
- DYRK1B (dual specificity tyrosine phosphorylation regulated kinase 1B)
- EDDM3B (epididymal protein 3B)
- EGR4 (early growth response 4)
- EHMT1 (euchromatic histone lysine methyltransferase 1)
- EPB41L1 (erythrocyte membrane protein band 4.1 like 1)
- EPOR (erythropoietin receptor)
- FBLN5 (fibulin 5)
- FOXD2 (forkhead box D2)
- GH1 (growth hormone 1)
- GK2 (glycerol kinase 2)
- GLP2R (glucagon like peptide 2 receptor)
- GMNN (geminin DNA replication inhibitor)
- GOLGB1 (golgin B1)
- GZMA (granzyme A)
- HAT1 (histone acetyltransferase 1)
- HHEX (hematopoietically expressed homeobox)
- IL17RC (interleukin 17 receptor C)
- IL1B (interleukin 1 beta)
- ITGA6 (integrin subunit alpha 6)
- KAT6A (lysine acetyltransferase 6A)
- KDELR2 (KDEL endoplasmic reticulum protein retention receptor 2)
- KHDC4 (KH domain containing 4, pre-mRNA splicing factor)
- KIF14 (kinesin family member 14)
- LDLRAD4 (low density lipoprotein receptor class A domain containing 4)
- MAP1LC3B (microtubule associated protein 1 light chain 3 beta)
- METRN (meteorin, glial cell differentiation regulator)
- NALF2 (NALCN channel auxiliary factor 2)
- NFE2L2 (NFE2 like bZIP transcription factor 2)
- NOLC1 (nucleolar and coiled-body phosphoprotein 1)
- PPP1R17 (protein phosphatase 1 regulatory subunit 17)
- PRB1 (proline rich protein BstNI subfamily 1)
- PRKCD (protein kinase C delta)
- PTK2B (protein tyrosine kinase 2 beta)
- PXDC1 (PX domain containing 1)
- RAI14 (retinoic acid induced 14)
- REX1BD (required for excision 1-B domain containing)
- RNPS1 (RNA binding protein with serine rich domain 1)
- RRN3 (RNA polymerase I transcription factor RRN3)
- RTN2 (reticulon 2)
- SGCB (sarcoglycan beta)
- SGF29 (SAGA complex associated factor 29)
- SKP1 (S-phase kinase associated protein 1)
- SLC1A1 (solute carrier family 1 member 1)
- SLC2A6 (solute carrier family 2 member 6)
- SLC37A4 (solute carrier family 37 member 4)
- SUGCT (succinyl-CoA:glutarate-CoA transferase)
- TAF4 (TATA-box binding protein associated factor 4)
- TMEM164 (transmembrane protein 164)
- TOP2A (DNA topoisomerase II alpha)
- TSEN2 (tRNA splicing endonuclease subunit 2)
- UBE3B (ubiquitin protein ligase E3B)
- VPS28 (VPS28 subunit of ESCRT-I)
- VWA7 (von Willebrand factor A domain containing 7)
- XK (X-linked Kx blood group antigen, Kell and VPS13A binding protein)
- ZNHIT2 (zinc finger HIT-type containing 2)
